Organism: Homo sapiens
Source: Enrichr library L1000 Kinase and GPCR Perturbations
Set type: genes differentially expressed after knockdown, knockout, mutation or overexpression of the named gene
Resource: https://clue.io/

Up-regulated or higher (300):
A4GNT ABHD8 ACAD10 ACAP2 ACSL6 ACTA2 ADAM22 ADGRA2 ADI1 AFF2 ALK AOC4P AP4E1 APOF AR ARL2BP ARMCX4 ASCL2 ASMTL-AS1 ATG10 ATP2B2 B9D1 BMX BTRC CALD1
CASP1 CASS4 CATSPERB CCDC134 CCDC33 CCR3 CCT8 CDKL5 CEACAM4 CEBPG CHAT CHD3 CLDN14 CNTLN CNTNAP2 COL4A5 COQ8B COQ9 CRB1 CRISP1 CRYBA2 CRYGB CRYZL1 CSRNP3 CTAGE1
CTSZ CYP2D6 CYP4A11 DDX4 DELE1 DELEC1 DLG4 DNAI1 DNAJC4 DNASE2B DPF1 DRC4 DRG2 DTX2 E2F1 ECEL1 ECM1 EEF1B2 EFCC1 EFR3B EMILIN1 EPB41L4A EPN2 ERCC4 ESR1
ESRRA EYA3 F2 FBXL18 FGF12 FGF8 FMO6P FRAS1 GABRA3 GABRB2 GAD2 GALT GARNL3 GEMIN8 GFOD1 GFRA2 GJA8 GLP1R GLT8D2 GNB1L GON4L GP6 GPR37L1 GPX5 GRK1
GSDMB GSTM1 GSTM2 H2BC13 HAND2-AS1 HAPLN1 HCRT HDAC7 HECW1 HLA-A HNRNPR HRG ICA1 IGSF9B IL24 IL6R ITIH4 KCND1 KCNIP2 KCNJ13 KCNMB1 KIAA1549L KIF5C KIR2DL1 KLF7
KLK15 KRT35 LAMA4 LAPTM4A LGALS13 LINC02249 LOC145678 LOC257152 LOC339290 LOC440792 LOC51145 LRP6 LTC4S MACROH2A1 MADCAM1 MAOA MAPK3 MAPKAPK5-AS1 MAS1 MASP2 MBD4 MC4R MC5R MCAM MKRN7P
MLNR MMP12 MMP3 MNDA MOCS3 MOGAT2 MORN1 MPL MROH7 MROH9 MRPL35 MSRA MTMR1 MTNR1A MYH13 MYH7B NBPF10 NBR2 NIPAL2 NOS1AP NOX3 NPPC NPY4R NPY6RP NRDE2
NRTN NUDT2 NUP133 OPN1SW OR12D2 OR1F2P OR5I1 OR7A17 OR7A5 OXCT1 P2RX2 PACS1 PATZ1 PBOV1 PCDHA3 PCDHB6 PCDHGA11 PCDHGC3 PDC PDGFB PDZRN4 PHIP PKDREJ PKIG PLA2G2E
PLAAT2 PLPPR1 PMS2P4 POLD3 PPARA PPARD PPFIBP2 PPP2R2B PPP2R3B PRAMEF11 PRAMEF12 PRCP PRDM5 PRG4 PRKAR1B PRKX PRPH2 PRPS1L1 PSG9 PSORS1C1 PSPN PSTPIP2 PTGER3 PTPRN PVT1
RAB6A RASGRF1 RCVRN RDH16 REG1CP RFC1 RHPN1-AS1 RIN3 ROCK1 RPAP1 RPL13 SCAND2P SCN11A SDHD SHOX SIGLEC8 SIRT5 SLC12A9 SLC22A2 SLC25A20 SLC31A2 SLC5A4 SLC5A7 SMAP1 SMARCD1
SNTG2 SPAG11B SPTBN5 SSTR4 SSX3 SSX7 STAMBPL1 SUCLG1 SYN3 TAAR3P TBX10 TEDC2 TET3 TF TIAM2 TMEM223 TMPRSS5 TONSL TRAPPC2 TRIM5 TRMT2B TRPA1 TTC21B TTLL4 UEVLD
UQCRB USP29 UTP14A VAC14 VN1R1 VPS33A VPS45 VWA5A WDR77 WNT16 YIF1B ZBTB7B ZBTB7C ZFP2 ZNF205 ZNF205-AS1 ZNF286A ZNF343 ZNF37BP ZNF384 ZNF460 ZNF467 ZNF778 ZNF79 ZNF814

Down-regulated or lower (300):
ABCB8, ACACB, ACKR5, ACSM3, ADIPOR2, AFF4, AFTPH, AGFG1, AGO2, AK2, ALX1, ANAPC10, ANGEL2, ANKRD36BP2, ANKS1B, APBA3, APOBEC3B, ARFIP2, ARPP19, ASIP, ASPHD1, ATAD2B, ATF7, ATG7, ATP1B1,
BCAP29, BCL7B, BICC1, BMS1, BUD31, CADM4, CCDC93, CCS, CDC42SE1, CDK19, CDK5R2, CDKN1C, CDKN2B, CEMIP2, CEMP1, CFAP74, CGGBP1, CHMP2A, CHMP4A, CHRNA10, CHRNE, CKAP2, CLN6, CLOCK, COPG1,
COPZ1, COQ4, CTAGE9, CUTA, CYP19A1, DAD1, DBH, DHDDS, DNAJB1, DNAJC8, DPAGT1, DPF3, DRAP1, DUX4L8, ECPAS, EDEM2, EHBP1L1, EHMT2, EIF5, EMC7, ENOX2, ENPP4, EPHA1, FAM120C, FAM53B,
FBXO3, FBXO4, FHL2, FN3KRP, FOS, FOSL1, FOXN2, FOXO4, FRS3, FUBP3, GALNT11, GAST, GATB, GCC1, GCN1, GDF2, GLRA2, GNA11, GPBP1L1, GRK4, GSAP, GSTK1, H2AC15, H2AX, H2BC12,
H2BC7, HCFC2, HDAC11, HERC1, HERC3, HIP1R, HLA-DMB, HLA-DOA, HOXA6, HP1BP3, HSF2, HYMAI, ICAM1, IDS, IFNA6, IKBKE, IL21, IL36A, IMPA2, IMPDH1, INPP5E, INPP5J, INSL3, ITGB5, ITPR3,
KDM5B, KIF25, KLF8, KMT2A, KPNA1, KRR1, LAS1L, LDHAL6B, LDHC, LENEP, LINC00342, LINC01711, LMX1B, LOC100287590, LPAR2, LPIN1, LSR, MAP2K5, MBOAT7, METTL2B, METTL5, MIF, MOSPD2, MRPS16, MSRB1,
MTERF1, MUL1, MYL7, MYO6, NACA2, NCBP3, NCOA3, NCOA6, NDUFC2, NOL10, NOS1, NPAS1, NPC2, NPHP4, NR2F6, NRF1, NRIP2, NSDHL, NSF, OCEL1, ODAD2, OR52A1, OTUD7B, OXLD1, P4HB,
PAK4, PCDHB13, PEX14, PIAS3, PIGH, PIH1D1, PIK3CB, PILRA, PKD2L2, PKNOX1, PLEKHM2, PLOD3, PMEL, PNKP, PNP, POLR2H, POLR2J4, POM121L9P, POPDC2, POU2F1, POU6F1, PPIA, PPP1R7, PRDM13, PRDM16,
PRKAA1, PRPF38B, PSAP, PSD, PSMB1, PSMD9, PSMG1, PTGDR, PTP4A2, PTPA, PTPN12, R3HDM4, RAB3IL1, RAC1, RAPGEFL1, RBMS1, RC3H2, RCN1, RGS17, RHOD, RIBC2, RIF1, RIOK3, RMI1, RPAIN,
RPL10, RPL32, RPLP2, RPN1, RPS10, RPS21, RPS23, RRS1, RSU1, RXFP3, S100PBP, SAE1, SCAF11, SCIN, SCMH1, SDHB, SEC24D, SENP5, SEPTIN6, SF3B1, SHPK, SLC39A6, SLC4A7, SLC6A11, SMG6,
SMOX, SORBS1, SUPT20H, TEX10, TEX28, TFEB, TIMM8A, TIPARP, TLE6, TLX1, TM2D1, TMED5, TMEM14A, TMEM248, TMEM80, TNF, TRAF2, TRAF6, TRAFD1, TRGV5, TRIM52, TRMT9B, TRPM3, TSKU, TULP1,
UBA6, UBE2A, UBE2N, UBR4, UCP3, USP24, USP33, UXS1, VDAC2, VILL, VRK3, VWA7, WIPI2, XPNPEP1, YME1L1, YWHAB, ZBP1, ZCCHC8, ZIC4, ZKSCAN7, ZMYM4, ZNF212, ZNF385D, ZNF783, ZP2

Gene list: MRGPRD knockdown 96h HT29
